Organism: Homo sapiens
Source: Enrichr library RNAseq Automatic GEO Signatures Human
Set type: genes differentially expressed between conditions of a GEO RNA-seq study

Up-regulated or higher (250):
ABCB1, AC060834.2, ACE, ACSL3, AFAP1L1, AIF1L, ALDH1L1, ALX4, AMIGO2, APEH, APOBEC3B, ARHGAP44, ARHGEF34P, ARHGEF5, AS3MT, ASRGL1, ATP10A, ATP10D, AUTS2, B3GALT2, BCHE, BEX5, BICC1, BMERB1, BNC1,
BTN3A2, C14orf132, C1QL1, C2orf72, C3orf52, CA7, CADM1, CBR3, CD24, CD302, CDCA7L, CDK2AP1, CDX2, CERS1, CGNL1, CGREF1, CHRM3, CHRNA3, CHST13, CKMT1B, CLDN1, CNKSR3, CNTFR, CPE, CPT1A,
CPT1C, CRYM, CTH, CTSB, CTTNBP2, CXCL16, CYP1A1, CYP39A1, DCHS1, DGLUCY, DLL1, DMD, DNAJC22, DPP4, DYNLT3, EDA, EFHD1, EFR3B, ELMOD1, ENPP4, ENPP5, EPB41L4B, EPDR1, EPHA10, EPHA5,
EPHA6, EPHB6, EPS8, ESRP1, EVX1, EYA1, F8A3, FAM110C, FAM135B, FAM184A, FBXO17, FBXO2, FERMT1, FEZ1, FGD3, FLT4, FNDC10, FOXA1, FOXG1, FUZ, GAB3, GABRQ, GALNT10, GBX2, GJB2,
GJB6, GPR27, GSAP, GUCY1A2, HAND2, HCK, HIRIP3, HLA-B, HLA-C, HOXB6, HOXB9, HOXD11, HSBP1L1, IL15RA, IL17RB, IL17RC, IL20RA, INPP1, IQCJ, IQGAP2, IRS4, IRX2-DT, ITGA6, ITM2C, KALRN,
KCNF1, KCNN2, KCTD11, KCTD8, KIF13B, KIF17, KIF1A, KIF5A, KLF13, LAMA4, LAMC3, LBH, LEF1, LHFPL4, LPAR1, LRP12, LRRC20, LRRC3, MAN1C1, MAOA, MEIOC, MLKL, MOXD1, MRAP2, MRPL16,
MSX1, MYB, MYO1D, MYOM1, NAP1L2, NCR3LG1, NEK3, NGEF, NKX2-1, NKX2-4, NLK, NPNT, NR1D2, NR3C1, NRG2, NSG1, NUDT8, OBSCN, OSMR, PAK3, PARP12, PCBP3, PCP4L1, PLA2G12A, PLEKHB1,
PLEKHD1, PLP2, PLPPR4, PNPLA3, PPARG, PRKCH, PRPH, PRTG, PSD3, RAC3, RAP1GAP2, RASGEF1A, RASL11B, RBM47, RCN3, RGS14, RP11-61L23.2, RUNDC3B, RUNX2, RYR1, SACK1G, SEL1L3, SEMA3G, SERPINB9, SFRP1,
SFTA3, SH2D4A, SHFL, SHROOM1, SLC16A7, SLC26A7, SLC27A6, SLC60A1, SLIT1, SMS, SNAP91, SNTB1, SNX7, SOX1, SPINT2, SRPX, ST18, STAC, STAC2, STAT5A, STMN1, STX18, SYN3, SYT17, TBC1D30,
TC2N, TCEAL3, TCF15, TENT5A, TGIF2, TIPE3, TLR2, TM6SF1, TMC5, TMEM151A, TNFSF12, TRIM7, TRPC3, TTC6, TTF2, TUBA4A, UAP1, UTRN, VPS35L, WASF3, ZC3H10, ZDHHC14, ZDHHC22, ZFP92, ZNF544

Down-regulated or lower (250):
ABCC5, ACTG1, ADGRL2, ADGRL3, AFF3, AJUBA, ALDH3B1, AMOT, AMOTL2, ANK1, ANKH, ANKRD18A, ANPEP, ANXA2, APOBEC3C, ARID3A, ARID3B, ARL4C, ASPNAT, ATP9A, BAIAP2, BCAT1, BCL2L1, BCL9L, BTBD3,
CACHD1, CACNB2, CARNMT1, CCN1, CDH10, CDH2, CDH3, CDK14, CDR1, CEP83, CHN1, CNN2, CNTNAP2, COL14A1, COL19A1, COL3A1, COL4A5, COL5A2, CPNE8, CSMD3, CTD-2245F17.3, CUX2, CXXC1, DAAM1, DACT1,
DCAF12L2, DDAH1, DDHD2, DDR2, DIO2, DIRC3, DLC1, DLX5, DSEL, DTNA, E2F5, ECM2, EFS, EGLN3, EMP1, EN1, EXOG, FAM124B, FAM90A1, FBN1, FCGRT, FER, FGFR2, FIGN, FLNA,
FOXC1, FOXO1, FRMD4A, FUT9, FZD1, GADL1, GALNT2, GAN, GAP43, GLI3, GLIS3, GNAS, GORAB, GPATCH4, GPC3, GPX7, GPX8, GREB1, GREB1L, GRHL1, GRIK2, GULP1, GYS1, HACD4, HHIP,
HMGA2, HOXA7, HOXC8, HRH2, ID1, ID2, IFI16, IGDCC3, IGF2BP1, IGFBP5, IQCB1, ITSN1, JAM3, JDP2, KCNJ12, KCNJ3, KIFAP3, KLHL13, L3HYPDH, LATS2, LDLRAD2, LGALSL, LIN28B, LMCD1, LOX,
LOXL1, LRRC31, MAML2, MAPK4, MARCHF3, MB21D2, MBD1, ME1, MEIS2, MLIP, MN1, MYBPC1, NAV1, NECTIN2, NECTIN3, NEDD9, NHSL1, NRG1, NRXN1, NUAK1, NUDT4, NUDT4B, NUDT4P2, NXPH1, NYNRIN,
OAS2, PAQR3, PARM1, PCDH7, PCSK5, PDGFRA, PDPN, PEG10, PGAP1, PGM5, PI15, PLAGL2, PLCB1, PLD1, PODXL, POF1B, POPDC1, POPDC3, PPIC, PPP2R2B, PREX2, PROM1, PRPS1, PRR5L, PRSS12,
PRSS35, PTPN21, PTPRN2, PXDN, PYROXD2, RAB36, RBM5, RCOR2, RELN, RHOU, RND3, RP11-364B14.3, RPA4, SAMD5, SARM1, SATB1, SCN9A, SCUBE3, SEPTIN6, SH3BP5, SHOC2, SLC10A2, SLC19A3, SLC35F2, SLC43A3,
SLC7A5, SLC8A1, SNCAIP, SNX19, SOX5, SPARC, SPOCK1, SPRED1, SRGAP1, SULF2, SVIP, SYDE2, TCEAL8, TCF7L1, THBS1, TLE4, TLN2, TMC1, TMEM163, TMSB4X, TNIK, TNMD, TRAF3, TRIM24, TRIML2,
TRMT9B, TRO, TSPAN18, TTC21B, UACA, UBE2E3, VEGFC, VIM, VIT, VSNL1, WNT10B, ZC3H14, ZDHHC7, ZEB1, ZFAND5, ZFR2, ZNF197, ZNF207, ZNF28, ZNF470, ZNF532, ZNF582, ZNF730, ZNF804A, ZNF841

Gene list: Baf Yields Intra-Complex Lethalities GSE108388 10
Study: GSE108388
